# LJP008 A549 24H-decitabine-10

Organism: Homo sapiens
Source: Enrichr library LINCS L1000 Chem Pert
Set type: genes differentially expressed after treatment with a drug or compound
Resource: https://clue.io/

Up-regulated or higher (12):
- ADGRG1 (adhesion G protein-coupled receptor G1)
- ADIRF (adipogenesis regulatory factor)
- BTG3 (BTG anti-proliferation factor 3)
- CDK5R1 (cyclin dependent kinase 5 regulatory subunit 1)
- CDKN1A (cyclin dependent kinase inhibitor 1A)
- FAS (Fas cell surface death receptor)
- IER5 (immediate early response 5)
- INPP1 (inositol polyphosphate-1-phosphatase)
- JAG1 (jagged canonical Notch ligand 1)
- NEK7 (NIMA related kinase 7)
- TNS1 (tensin 1)
- TRIM22 (tripartite motif containing 22)

Down-regulated or lower (5):
CAMK2N1, CD24, SRPX, TSKU, YWHAE
